Organism: Homo sapiens
Source: Harmonizome dataset Carcinogenome Chemical Perturbation Carcinogenicity Signatures
Set type: small molecule perturbation
Association: gene-small molecule perturbation associations by differential expression of gene following small molecule perturbation
Measurement: gene expression by L1000 assay

Increased expression (24):
- NUDT9 (nudix hydrolase 9)
- DDX42 (DEAD-box helicase 42)
- STIMATE (STIM activating enhancer)
- SNAP25 (synaptosome associated protein 25)
- JADE2 (jade family PHD finger 2)
- SOCS2 (suppressor of cytokine signaling 2)
- DNMT3A (DNA methyltransferase 3 alpha)
- NOSIP (nitric oxide synthase interacting protein)
- BACE2 (beta-secretase 2)
- MAMLD1 (mastermind like domain containing 1)
- UBQLN2 (ubiquilin 2)
- CHN1 (chimerin 1)
- UBR7 (ubiquitin protein ligase E3 component n-recognin 7)
- VPS28 (VPS28 subunit of ESCRT-I)
- CYCS (cytochrome c, somatic)
- HLA-DRA (major histocompatibility complex, class II, DR alpha)
- GNAI1 (G protein subunit alpha i1)
- KCNK1 (potassium two pore domain channel subfamily K member 1)
- ZNF589 (zinc finger protein 589)
- TXNL4B (thioredoxin like 4B)
- SSBP2 (single stranded DNA binding protein 2)
- PEX11A (peroxisomal biogenesis factor 11 alpha)
- P4HTM (prolyl 4-hydroxylase, transmembrane)
- ETS1 (ETS proto-oncogene 1, transcription factor)

Decreased expression (21):
SLC35F2, LDHD, PPP2R5E, FASTKD5, FAIM, CAB39, IARS2, YTHDF1, TM9SF3, PKIG, EGF, NGRN, RGS2, CASP7, CRELD2, DHRS7, MAP4K4, HMGCS1, RAI14, ST6GALNAC2, RNF167

Gene set: CRCGN013_HEPG2_24H:A12
n-(9-oxo-9h-fluoren-2-yl)acetamide 0.63 um perturbation at 24 h in HEPG2 (Carcinogenome)
